Differentially Expressed Proteins In Cerebellum Of 10 Mon HD Q175 Mice Vs Q20 PXD005526
Homo sapiens, Enrichr library HDSigDB Human 2021

Set type: gene signatures collected for Huntington's disease research
Resource: https://www.hdinhd.org/

Genes (84):
- ABT1 (activator of basal transcription 1)
- ACD (ACD shelterin complex subunit and telomerase recruitment factor)
- ACTB (actin beta)
- ACYP2 (acylphosphatase 2)
- ADCYAP1 (adenylate cyclase activating polypeptide 1)
- AHCYL2 (adenosylhomocysteinase like 2)
- ALAD (aminolevulinate dehydratase)
- ARHGAP26 (Rho GTPase activating protein 26)
- ARID5B (AT-rich interaction domain 5B)
- ARMCX2 (armadillo repeat containing X-linked 2)
- ASB6 (ankyrin repeat and SOCS box containing 6)
- ATL2 (atlastin GTPase 2)
- CA4 (carbonic anhydrase 4)
- CAMKK2 (calcium/calmodulin dependent protein kinase kinase 2)
- CASP6 (caspase 6)
- CBLN3 (cerebellin 3 precursor)
- CCDC82 (coiled-coil domain containing 82)
- CD70 (CD70 molecule)
- CDK19 (cyclin dependent kinase 19)
- CELF2 (CUGBP Elav-like family member 2)
- CLINT1 (clathrin interactor 1)
- CMPK2 (cytidine/uridine monophosphate kinase 2)
- CRYAB (crystallin alpha B)
- DENND4A (DENN domain containing 4A)
- DPYSL3 (dihydropyrimidinase like 3)
- DUS3L (dihydrouridine synthase 3 like)
- EXPH5 (exophilin 5)
- FAM163B (family with sequence similarity 163 member B)
- FKBP8 (FKBP prolyl isomerase 8)
- GDF10 (growth differentiation factor 10)
- GGNBP2 (gametogenetin binding protein 2)
- GJA1 (gap junction protein alpha 1)
- GPRIN3 (GPRIN family member 3)
- GRIN1 (glutamate ionotropic receptor NMDA type subunit 1)
- GRM4 (glutamate metabotropic receptor 4)
- HMGB3 (high mobility group box 3)
- HTT (huntingtin)
- KCNIP4 (potassium voltage-gated channel interacting protein 4)
- KCTD8 (potassium channel tetramerization domain containing 8)
- KIAA1549 (KIAA1549)
- LGALS3 (galectin 3)
- MIEN1 (migration and invasion enhancer 1)
- MLF2 (myeloid leukemia factor 2)
- MOBP (myelin associated oligodendrocyte basic protein)
- MTA1 (metastasis associated 1)
- NAB2 (NGFI-A binding protein 2)
- NEBL (nebulette)
- NIFK (nucleolar protein interacting with the FHA domain of MKI67)
- PHC3 (polyhomeotic homolog 3)
- PIGN (phosphatidylinositol glycan anchor biosynthesis class N)
- PKIB (cAMP-dependent protein kinase inhibitor beta)
- PLCB3 (phospholipase C beta 3)
- PM20D1 (peptidase M20 domain containing 1)
- PPP2R1A (protein phosphatase 2 scaffold subunit Aalpha)
- PRRT2 (proline rich transmembrane protein 2)
- PSME1 (proteasome activator subunit 1)
- PSME2 (proteasome activator subunit 2)
- PSPC1 (paraspeckle component 1)
- RAB14 (RAB14, member RAS oncogene family)
- RASAL1 (RAS protein activator like 1)
- RIMS4 (regulating synaptic membrane exocytosis 4)
- RRAGB (Ras related GTP binding B)
- SH3KBP1 (SH3 domain containing kinase binding protein 1)
- SPARCL1 (SPARC like 1)
- SPOCK3 (SPARC (osteonectin), cwcv and kazal like domains proteoglycan 3)
- SYNE3 (spectrin repeat containing nuclear envelope family member 3)
- SYNPO (synaptopodin)
- SYT3 (synaptotagmin 3)
- SYT7 (synaptotagmin 7)
- TCERG1 (transcription elongation regulator 1)
- TMEM67 (transmembrane protein 67)
- TNC (tenascin C)
- TNS1 (tensin 1)
- TRIP12 (thyroid hormone receptor interactor 12)
- TSPAN2 (tetraspanin 2)
- TSR2 (TSR2 ribosome maturation factor)
- TTF1 (transcription termination factor 1)
- UQCR11 (ubiquinol-cytochrome c reductase, complex III subunit XI)
- USP38 (ubiquitin specific peptidase 38)
- VAT1L (vesicle amine transport 1 like)
- VAV1 (vav guanine nucleotide exchange factor 1)
- WBP2 (WW domain binding protein 2)
- ZC3H4 (zinc finger CCCH-type containing 4)
- ZMYND11 (zinc finger MYND-type containing 11)
